Organism: Homo sapiens
Source: Enrichr library RummaGEO DrugPerturbations 2025
Set type: genes differentially expressed after treatment with a drug or compound
Resource: https://rummageo.com/

Up-regulated or higher (365):
E2F8, ZMPSTE24, SMAD3, PCSK2, BEX4, SELENOS, SUN3, SIAH2, PRPF3, SMPDL3B, SLC3A2, PGK2, FOXM1, TPBG, PTGFRN, ZNF430, PHF12, JMJD6, SAP130, ZNF16, RSRP1, ILRUN, CLDN15, FMC1-LUC7L2, PNN,
PARP10, FYTTD1, FTSJ3, JPH1, RYR2, PPP2CB, JPT2, ZNF250, SLC20A1, CCNE2, LETM2, KCNJ14, HSPA1B, CD2BP2, AKIRIN2, IGF2R, DTX3L, FABP6, ZDHHC11, TIGD1, ZNF184, NES, PLAU, ENDOD1, PABIR2,
TAF5, COPS7B, CDK4, PVALEF, TUBD1, PPP1R18, ADCK2, NID1, ZNF589, ATG16L1, E2F5, APOL6, ZNF782, ZNF841, NFE2L1, TGIF1, CD163L1, SH3YL1, ORC6, IQCJ-SCHIP1, BRD10, BHLHA15, SEMA3C, GSTM1, MED9,
PPP1R10, MTUS1, TAGLN, POLDIP3, PON3, TMSB4X, ZNF211, PCDH18, SLC35A4, AOC3, ABCF1, HSPA1A, COL7A1, LCE1B, LRRC42, C3orf52, IPO13, ZNF263, LRIG3, GPR35, INAVA, CSRNP2, SART3, COLEC11, DCBLD1,
SMAGP, STK39, HAS2, FOXN2, TROAP, RHOBTB1, POMZP3, SEMA3D, PHF23, SLC9A1, BICD2, UBXN2B, DDIT4, ARSJ, TLN1, ABI2, ARFGAP3, USP46, TOX4, ZNF525, DNAJB4, PELO, USPL1, PLA2G4A, BCL10,
HOXA1, B3GAT2, H3-7, EDRF1, ZNF394, IFRD1, HSPH1, AIRIM, H2AC6, RASL10B, DDX60L, TMEM81, FAF1, KLHL18, ARFIP2, BAG6, SLC25A13, DNAJC2, IL13RA2, COQ6, PIGO, GNL1, NSA2, LETM1, SPRYD4,
PDK4, ARMC7, PKP2, MYLK2, H2AC19, RPIA, LURAP1L, LONRF1, NFATC4, H2BC21, LYAR, AOC2, EIF3H, TUBAL3, MTCH1, MCM3, BEX5, TP53RK, TPM2, EFNA5, HOXB13, ZNF595, TRIM69, MANF, KCNT1,
DYNLT2, CDC42BPG, MRS2, TRIM32, TRIM14, NFRKB, PARL, CALD1, ARMH3, ACAA2, LOX, PDRG1, ZNF354B, REC8, MYBL1, TMEM116, ZNF860, HSFX2, LSG1, MAP3K14, TATDN2, TMEM242, MICB, ENG, ATXN7L3B,
LLPH, TBC1D26, UPP1, REPS1, ZNF697, GMDS, APP, PRSS22, USP19, HDAC2, MINPP1, BRD2, ENPP1, MYB, IL17RB, NLRP3, H2BC11, SLC25A38, FBXO10, SLC29A1, DCDC2, CDR2, FANCG, ELAVL1, FAM81A,
CLMN, DDX19B, SUGP2, B3GNT4, TRAPPC6B, CLK4, GSTO2, TAF11, MYH10, CEACAM19, BCOR, DDX27, MAPKAPK2, CCNF, SLC25A32, GPRC5C, SNX12, STEAP3, FZD5, ZNF234, H3C7, BACE1, LASP1, PDE4B, DNAJB1,
FGF22, RGS2, SEMA3A, PLA2G12A, MSANTD2, SHC1, TUFT1, EXO5, SMAP1, TWNK, PER2, DUSP2, CREBZF, MAK16, MAP1LC3C, HLA-DOB, ACTR1A, CGAS, BRF2, ICAM1, DIMT1, EHD4, MRPS9, ADAMTSL1, RGMB,
MC1R, RRAS2, ASPN, EAF1, TRNP1, CDC25A, CDCA8, NAF1, RGS4, HYLS1, TRIM59, ESRP2, AP4B1, FUT1, MBD6, AKT3, BTG2, ARPC5, IFI27, AKAP12, FOS, H1-2, DTD1, FAM219A, BCL2,
PRDM8, KHDC4, KIFC1, ATP6V0A1, POLR1E, EZH2, IRS4, TSPAN12, RELB, PLPBP, SCML1, UHRF2, VMP1, MTHFD2L, ZDHHC6, RTN4, RIOX1, FANCC, EIF1AD, ANKRD10, CBX1, JAK1, ZNF526, CDCA3, ARHGEF5,
TMEM185A, CERS6, H1-3, ZNF512, MYO1E, GORASP2, PLD6, TRIM35, ARHGAP9, PRPF4, B3GALT4, CCDC171, RIC3, PAF1, CDCA5, ATP2B3, GLB1, DUT, CYB5A, SCRT1, CEP85, ZFP36L1, NCAPD3, PTPDC1, SHCBP1,
SYNJ2BP, NDEL1, NSD2, LRRC59, PPM1D, MSH4, SIPA1L2, ACBD7, H2BC5, UNC13B, C1orf216, PANK2, WDSUB1, CALB2, ICAM2

Down-regulated or lower (620):
ABCF2-H2BK1, ABHD14B, ABTB3, ACAD9, ACER1, ACOX3, ACP6, ACSF2, ACSS2, ACTN3, ACTR3B, ADCK1, ADGRG5, ADH7, ADI1, AGBL1, AGBL2, AHCYL1, AHNAK2, AJUBA, ALDOC, ALOX12B, ALOXE3, ANAPC13, ANKRD13A,
ANKRD13C, ANKRD33B, ANKRD42, ANKRD54, ANO7, ANTXR2, ANXA4, APLN, ARHGAP24, ARHGEF11, ARHGEF19, ARHGEF37, ARL2, ARL3, ARMCX4, ARSD, ASAP2, ASAP3, ASB13, ASF1B, ATF5, ATP8A1, ATRAID, AUTS2, AXDND1,
B3GNT7, B9D1, BAK1, BBOF1, BBS12, BCAR3, BCL2L1, BCL2L13, BCL6, BEX3, BIRC2, BPHL, BRD3, C14orf93, C1RL, C2CD2, C2orf72, CA12, CAMKK1, CAMKK2, CARD6, CARD8, CARS1, CASP4, CBX7,
CBY1, CCDC120, CCDC25, CCDC69, CCDC71, CCDC74A, CCN2, CCN3, CCNB3, CCNP, CCNYL1, CD24, CDK2AP1, CDK5, CDKN2B, CDNF, CDYL2, CEBPB, CELF5, CEP89, CFAP263, CFAP300, CGN, CHD3, CHMP1B,
CIB2, CIRBP, CITED1, CKLF, CKMT1B, CLASP1, CLBA1, CLU, CMBL, CMTM4, CNDP2, COL5A2, COLGALT2, COMT, CORO1C, CORO2B, COX18, CPEB3, CPED1, CPQ, CPT1A, CPT2, CRABP2, CREB3L4, CRYL1,
CSF3, CSTPP1, CTPS2, CUBN, CUEDC1, CUEDC2, CXXC5, CYB561, CYFIP1, CYP3A5, DACH2, DCAF10, DCAKD, DDB2, DEF6, DEGS1, DGKA, DHRS3, DHTKD1, DLC1, DNAJC22, DNAL4, DNPEP, DPCD, DRC4,
DSCAM, DTD2, DUS2, DUSP12, DUSP5, DYNC2I1, DYRK3, EBLN1, EEF2K, EFCAB6, EFR3B, ELAPOR2, EML2, ENO2, ENOSF1, ENTPD2, ENTPD5, EPB41L4B, EPHB2, EPHX1, EPN2, ERBB3, ERGIC1, ERRFI1, EVA1A,
EWSR1, FAM120A, FAM167A, FAM174B, FAM216A, FAM217B, FBH1, FBXO21, FBXO4, FBXW4, FEZ2, FGF13, FGF5, FGFR2, FGGY, FHAD1, FIP1L1, FKBP11, FLOT2, FOSL1, FSTL3, FTL, GABPB2, GABRB3, GADD45B,
GALM, GALNT12, GARRE1, GDPD1, GEMIN8, GGTLC1, GINS1, GIT2, GKN1, GMCL1, GMNN, GNA15, GNB1, GNB5, GORASP1, GPNMB, GRAMD1B, GRK5, GUSB, GYS1, H1-0, H2BC9, H2BK1, HACE1, HBEGF,
HBG2, HDAC11, HDAC5, HDAC9, HECW1, HEG1, HGSNAT, HINT2, HMGCL, HMOX1, HNF4G, HNRNPF, HOMEZ, HOXB7, HR, HSD17B4, HSD3B7, HSFX1, ID1, ID3, IDH2, IDNK, IFI30, IFI35, IFT43,
IFT54, IGFBP6, IKZF2, IL11, IL20RA, IL34, ILF3, IMPACT, IMPDH2, INTU, IPO7, IQCE, IRAK4, ITGA3, ITM2C, ITPR3, ITPRIP, IVD, JARID2, JDP2, KCND3, KCNH3, KCNN4, KDELR3, KHNYN,
KIAA1755, KIF21A, KIF24, KLHDC10, KRT222, KRT7, KRTAP3-3, LAMA1, LARP4B, LDLRAD3, LGALS3BP, LIMCH1, LOC102724023, LPIN2, LRRC51, LSAMP, LTAP1, LY96, LYRM9, MACROH2A2, MADD, MAFG, MANBAL, MAPKAP1, MBNL3,
MCM7, MED29, MEIS2, MEST, METTL9, MEX3A, MGLL, MIPEP, MLKL, MMACHC, MMP11, MMP14, MOK, MPZ, MSANTD3, MSI2, MTOR, MUC17, MVP, MXI1, MYH15, MYO19, MYOF, MYRF, NAAA,
NAGA, NAT10, NAV3, NAXD, NDRG4, NDST1, NDUFA10, NDUFS2, NDUFV3, NEK5, NEK6, NEURL1B, NFATC2IP, NFIX, NFKBIA, NIPAL3, NIPSNAP2, NKAIN1, NLRP1, NME6, NPAS1, NPTXR, NRBF2, NUCB1, NUDT19,
NUDT3, NUDT6, NUP133, NUP210, NXPH4, OGFRL1, OR7G2, OTUB2, OXA1L, P2RY1, P4HB, PALLD, PALM3, PAPSS2, PAQR8, PARM1, PARP12, PARVB, PBLD, PBX2, PBX3, PBXIP1, PCCB, PCDHB10, PCDHB11,
PCDHGB1, PCDHGB2, PCK2, PDCD6, PDE2A, PDE6G, PDGFA, PDZRN4, PECR, PET117, PEX5, PFDN1, PGAP2, PHLDA1, PIAS3, PIGP, PIK3C2B, PIK3IP1, PIP5KL1, PITPNA, PLAGL1, PLCG2, PLCXD1, PLCXD2, PLEKHA4,
PLEKHH1, PLGRKT, PNPLA4, PODXL, POLR3GL, PPA2, PPCS, PPM1M, PPP1R15A, PPP1R3B, PPP3CA, PRKCA, PRKCE, PRKCG, PRR23C, PSMB9, PTER, PTGR3, PTK7, PTMS, PTPN1, PTPN21, PTPN9, PTPRA, PUDP,
PURG, PXDN, PYGL, QNG1, R3HDM2, RAB9A, RABL2B, RAC2, RAG1, RAP2B, RASA3, RASL11A, RASSF3, RASSF4, RASSF8, RBM3, RBM43, RCHY1, RCL1, RCOR2, REEP2, REEP6, RFX3, RFX5, RMDN1,
RNASE1, RNF130, RNF141, RNF167, RNF31, RPL15, RSPH3, RUVBL1, RWDD2B, RXRB, S100A2, S100A3, SACK1G, SAMD15, SATB1, SCAMP5, SCFD2, SCMH1, SCO1, SDC3, SDSL, SEC14L2, SEC61B, SECISBP2, SECTM1,
SEMA3F, SEMA4G, SENP8, SEPTIN4, SERPINB1, SERPINB8, SERPINE1, SESN3, SFXN2, SFXN3, SGK1, SH2B3, SH2D2A, SH3D19, SH3PXD2B, SH3TC2, SHF, SIAE, SIGMAR1, SIPA1L3, SIRT3, SIRT5, SKIDA1, SLC25A14, SLC25A3,
SLC25A37, SLC2A11, SLC30A9, SLC35E2B, SLC43A1, SLC66A3, SLC6A6, SLMAP, SLTM, SMAD9, SMAP2, SNN, SNRPD3, SNX9, SOCS3, SP100, SPA17, SPACA9, SPI1, SPINT2, SSBP3, SSC4D, ST3GAL1, ST6GAL1, ST6GALNAC6,
STARD3NL, STAT2, STAT5A, STAT5B, STING1, STK32A, STK36, STRIP2, STXBP1, STXBP6, SUMF1, SUMF2, SUSD4, SYT7, TACC2, TAF12, TAF9, TATDN3, TCAIM, TCTN1, TCTN2, TDG, TECPR2, TEX2, TFPI,
TFPT, TGM2, THEM4, TIMELESS, TIMMDC1, TJP2, TJP3, TK2, TM4SF19, TM7SF2, TMC8, TMED3, TMEM101, TMEM14B, TMEM18, TMEM41B, TMEM63B, TMEM67, TMEM98, TMT1B, TNS1, TPGS2, TPM4, TRAF3, TRAPPC2,
TRDMT1, TRIB1, TRIM66, TSFM, TSHZ1, TSPAN3, TSPAN7, TTLL11, TUBB3, TUBGCP5, UBAP2, UBE2L6, UBE2R2, UBE3B, UBTF, UNK, USP22, VIM, VIPAS39, VPS25, VPS39, VPS4B, VRK3, VSIG10, VWA1,
WDR19, WDR31, WDR54, WWC1, ZBTB38, ZC3H6, ZCWPW1, ZFP2, ZIC2, ZMIZ1, ZMYM3, ZMYND11, ZMYND8, ZNF114, ZNF362, ZNF395, ZNF474, ZNF688, ZNF704, ZNFX1

Gene list: GSE139540 4 V 1 MENADIONE HUMAN
Study: GSE139540
